Macrophage Δm5447 Mycobacterium Smegmatis GSE128970 1
Homo sapiens, Enrichr library RNAseq Automatic GEO Signatures Human

Study: GSE128970
Set type: genes differentially expressed between conditions of a GEO RNA-seq study

Up-regulated or higher (250):
LYL1, PKD1, RNF187, SH2B2, CLN6, TECR, CPTP, TRABD, PYCARD, PLA2G15, S100A9, MIF4GD, TSPAN14, NAXE, CAMK2G, FAM78A, PARP3, TBC1D13, PARP1, DBP, AC138969.4, CORO1A, SLC2A5, PDLIM2, IGFLR1,
ST14, ATP5MF-PTCD1, EIF3G, RNF166, CAMK1, RNH1, SOWAHD, DNASE2, PRAG1, COA4, COLGALT1, AP2A2, NOTCH1, ABHD8, MID1IP1, SPNS2, SLC2A4RG, AHCY, SORL1, ACTB, APBB1IP, REX1BD, UCP2, SRM, RXRA,
RITA1, G6PC3, C8orf44-SGK3, STUB1, FHL3, LIMD2, COTL1, CORO2A, PDLIM1, CRYBB1, CHLSN, PCYT2, RIMBP3, LRP1, ATP2B4, TMPO, TYSND1, GSTM1, RPP25, ARHGEF3, RPS6KA1, RPS6KA4, CBR1, CPT1A, TUBA1A,
PNKD, RPS29, MAF, WDR77, ADORA3, SLC1A5, APRT, ABI3, TIPE2, ZNF511, BMP2, PLCB2, FARSA, KCNAB2, NISCH, IDH2, DOK3, C2CD2L, MRPL4, TMEM121B, PLEKHF1, ESYT1, MMS19, HDHD5, FANCF,
SLA, PSTPIP1, MYOZ1, KIF2C, IRX3, FUT7, INPP5D, S1PR2, DUSP23, FANCE, SH3GL1, PDLIM7, OSBPL5, SEMA3G, C1QA, SLC27A3, PARVG, MAZ, SLC29A1, MTA2, ASB13, GRAMD4, MRPL11, S100A4, SCAP,
ARHGAP1, ALOX5AP, CLUH, RPSA, LRFN4, RP11-1035H13.3, TREM2, CRTAP, FLOT2, PTMS, TOLLIP, CHCHD10, DHCR24, PFN1, FADD, TCF3, PNPLA6, DEF8, JMJD4, ANKRD13D, NAPRT, SLC36A1, SLC38A12, SLC45A4, QPRT,
FES, ADAP1, ALOX5, RP11-500M8.7, NR2F6, OLFML3, GCLC, FRMD4A, TMC6, TUBA1B, TTC7A, SLC25A6, MT-ND4, SRSF7, SH3BP5L, FIBP, CIPC, MAN1C1, DGKZ, FAAP100, PITX1, SPN, EIF4EBP1, PRDX2, UQCC5,
RPS17, LIMK1, PPFIA3, BIVM-ERCC5, BLVRB, PPAN-P2RY11, SLC46A1, SLC7A8, ZYX, DEF6, MYBL2, PAQR4, NAPSB, CAD, GAMT, LINGO3, PYGO2, BATF, AC024592.12, RRP7A, LTB4R2, LRRC25, IL17RA, AARS1, ZNF780B,
TEF, FOXRED2, PMVK, HSD17B10, PPM1J, SASH3, FOXK2, CD209, RELL2, TPCN1, GLUL, CAPG, VSIR, CCDC85B, SCAMP5, PRR12, IDH1, PIK3CD, APEX1, ADCK2, PLAC8, SH3TC1, CBX8, TELO2, HCN2,
ECH1, DOK2, ATP5MC3, SLX1A, C12orf57, NUDT18, PKDCC, SH2D3C, HPCAL1, CEBPA, SDS, ABCA2, GOLGA8Q, NT5DC2, ARHGAP4, AC010970.2, TOR4A, OGG1, TNRC18, GPX1, COA7, CARD9, NDUFV3, SOX12, RP11-949J7.8

Down-regulated or lower (250):
ABL2, ACOD1, ACSL1, ACSL4, ADGRE5, ADORA2A, ADPRHL1, AFF4, AHR, AMPD3, ANKRD1, ANXA5, APOBEC3A, ARHGAP21, ARID5B, ARL5B, ARMC9, ASAP1, ATF3, ATP13A3, AZIN1, BCL3, BCOR, BHLHE40, BIRC3,
BLZF1, BTG1, BTG2, BZW1, CASP3, CCDC85A, CCL2, CCL20, CCL3, CCL3L1, CCL3L3, CCL4, CCL4L2, CCL5, CCN2, CCND1, CCNL1, CCR7, CD109, CD274, CD44, CD80, CD83, CDC42EP2, CEBPB,
CFLAR, CH507-42P11.8, CHD2, CLK1, CNIH3, CPEB2, CPEB4, CREBRF, CRLF2, CTD-2550O8.5, CXCL1, CXCL10, CXCL11, CXCL12, CXCL2, CXCL3, CXCL8, DDIT4, DMXL2, DUSP1, DUSP10, DUSP2, DUSP5, EBF1, EGR1,
EGR2, EHD1, ELL2, ETS1, ETS2, ETV3, FAM107B, FNIP2, FOSL2, FOXO3, GADD45B, GCH1, GEM, GLIS3, GNA13, GPR132, GPR183, HBEGF, HIF1A, HIVEP2, HS3ST3B1, ICAM1, IDO1, IER3, IER5,
IFI44L, IFIT3, IFNB1, IFRD1, IL1B, IL1R1, IL7R, IRAK2, IRS2, ITGAV, ITGB8, JMJD1C, JUNB, KBTBD8, KDM6B, KIF1B, KITLG, KLF10, KLF6, KLF9, KLHL24, KLHL28, KYNU, MAFF, MALT1,
MAMLD1, MAP2K3, MAPK6, MED13, MEF2D, METRNL, MFSD2A, MIDN, MMP19, MS4A14, MSC, NABP1, NAMPT, NBN, NCOA4, NEURL3, NFAT5, NFE2L2, NFKB1, NFKBIA, NFKBIZ, NR4A2, NR4A3, NRIP1, NRP2,
OGFRL1, OTUD1, PABPC4, PADI2, PARP14, PCDH20, PDE4B, PELI1, PERP, PHLDA1, PIM3, PLAU, PLAUR, PMAIP1, PNRC1, PPP1R15A, PPP1R15B, PRDM1, PTGER4, PTGS2, PTP4A1, PTPN12, PTPRC, PTPRE, RALA,
RAP1B, RAPGEF2, RASGEF1B, RASSF8, RDX, REL, RGS1, RGS2, RICTOR, RLF, RND3, RP11-288H12.3, RRM2B, RUNX1, RUNX1T1, RUNX2, SAMD9, SAMD9L, SAT1, SDC4, SERTAD2, SESN2, SH2B3, SINHCAF, SKIL,
SLC38A2, SLC7A11, SLFN5, SMAD7, SNX10, SOCS3, SOD2, SP3, SRGN, SRSF5, STAG2, STAT4, STK17A, TANK, TBK1, TENT4A, TET2, THAP2, THBS1, TIPARP, TLR2, TNF, TNFAIP2, TNFAIP3, TNFAIP6,
TNIP1, TP53INP2, TRAF1, TRAF3IP2, TSPAN7, TWIST1, UGCG, USP12, USP15, VEGFA, WASHC4, WTAP, XBP1, XRN1, ZBTB10, ZBTB43, ZC3H11A, ZC3H12A, ZC3H12C, ZCCHC2, ZEB2, ZFP36, ZFP91, ZNF697, ZSWIM4
